LJP007 HA1E 24H-SB-525334-0.12
Homo sapiens, Enrichr library LINCS L1000 Chem Pert

Set type: genes differentially expressed after treatment with a drug or compound
Resource: https://clue.io/

Up-regulated or higher (17):
DENND1B, ENPP1, ESR1, IFRD2, MAMLD1, MOK, NR4A2, PHKA1, PHLDA1, PLEKHA5, SCGB2A2, SHC1, SLC47A1, SMAD3, TUSC3, UGCG, ZMYM2

Down-regulated or lower (70):
- GLUL (glutamate-ammonia ligase)
- COL5A1 (collagen type V alpha 1 chain)
- MMP2 (matrix metallopeptidase 2)
- COCH (cochlin)
- EFEMP1 (EGF-like fibulin extracellular matrix protein 1)
- FEZ1 (fasciculation and elongation protein zeta 1)
- MAGEA3 (MAGE family member A3)
- TCF4 (transcription factor 4)
- RHOB (ras homolog family member B)
- CHN2 (chimerin 2)
- CDH5 (cadherin 5)
- HBB (hemoglobin subunit beta)
- APOD (apolipoprotein D)
- TNFSF4 (TNF superfamily member 4)
- ADH1B (alcohol dehydrogenase 1B (class I), beta polypeptide)
- GDF15 (growth differentiation factor 15)
- MTUS1 (microtubule associated scaffold protein 1)
- JAM3 (junctional adhesion molecule 3)
- AKAP12 (A-kinase anchoring protein 12)
- GSN (gelsolin)
- ME2 (malic enzyme 2)
- DPYSL3 (dihydropyrimidinase like 3)
- VWF (von Willebrand factor)
- NEDD9 (neural precursor cell expressed, developmentally down-regulated 9)
- ALDH1A3 (aldehyde dehydrogenase 1 family member A3)
- IER3 (immediate early response 3)
- ACKR3 (atypical chemokine receptor 3)
- AUTS2 (activator of transcription and developmental regulator AUTS2)
- IGFBP3 (insulin like growth factor binding protein 3)
- F13A1 (coagulation factor XIII A chain)
- ZBTB18 (zinc finger and BTB domain containing 18)
- MS4A1 (membrane spanning 4-domains A1)
- MEIS2 (Meis homeobox 2)
- IGFBP2 (insulin like growth factor binding protein 2)
- CYP51A1 (cytochrome P450 family 51 subfamily A member 1)
- TPM1 (tropomyosin 1)
- SERPINE1 (serpin family E member 1)
- PNP (purine nucleoside phosphorylase)
- CCL2 (C-C motif chemokine ligand 2)
- RGS5 (regulator of G protein signaling 5)
- CFD (complement factor D)
- UCHL1 (ubiquitin C-terminal hydrolase L1)
- ITGB5 (integrin subunit beta 5)
- GAS7 (growth arrest specific 7)
- RECK (reversion inducing cysteine rich protein with kazal motifs)
- H2AZ2 (H2A.Z variant histone 2)
- ATP1A2 (ATPase Na+/K+ transporting subunit alpha 2)
- DEPP1 (DEPP autophagy regulator 1)
- MYH11 (myosin heavy chain 11)
- LCP1 (lymphocyte cytosolic protein 1)
- CYP1B1 (cytochrome P450 family 1 subfamily B member 1)
- PLA2G2A (phospholipase A2 group IIA)
- GNG11 (G protein subunit gamma 11)
- SERPINF1 (serpin family F member 1)
- DHRS3 (dehydrogenase/reductase 3)
- SC5D (sterol-C5-desaturase)
- LMO2 (LIM domain only 2)
- CYTH1 (cytohesin 1)
- SCD (stearoyl-CoA desaturase)
- NPTX2 (neuronal pentraxin 2)
- EDN1 (endothelin 1)
- MEOX2 (mesenchyme homeobox 2)
- CHD7 (chromodomain helicase DNA binding protein 7)
- RNASE1 (ribonuclease A family member 1, pancreatic)
- PTGIS (prostaglandin I2 synthase)
- SULF1 (sulfatase 1)
- SLC12A8 (solute carrier family 12 member 8)
- EPHB2 (EPH receptor B2)
- RARRES1 (retinoic acid receptor responder 1)
- P4HA2 (prolyl 4-hydroxylase subunit alpha 2)
